Gene set: PAK1
Species: Homo sapiens
Database: Harmonizome dataset CM4AI KOLF21J CRISPRi Gene Perturbation Atlas
Description: p21 protein (Cdc42/Rac)-activated kinase 1. This gene encodes a family member of serine/threonine p21-activating kinases, known as PAK proteins. These proteins are critical effectors that link RhoGTPases to cytoskeleton reorganization and nuclear signaling, and they serve as targets for the small GTP binding proteins Cdc42 and Rac. This specific family member regulates cell motility and morphology. Alternatively spliced transcript variants encoding different isoforms have been found for this gene. [provided by RefSeq, Apr 2010] (NCBI Entrez Gene Database, 5058)
Set type: gene perturbation
Association: gene-gene perturbation associations by differential expression of gene A following perturbation of gene B
Measurement: gene expression by RNA-seq

Increased expression (300):
PDE6A, PDYN, HES4, OSGIN1, CASP4, CCDC63, EPB42, MUC5B, PAX3, SLC15A5, NOL3, SULT1A2, SSMEM1, XCL1, CELA3A, UGT1A8, CD160, NYAP2, SPOCK2, CLEC12A, AKR7L, NPPC, SLC46A2, IGFL3, CD1D,
TMEM176A, SCGB3A1, BTC, TRIM15, CD163, TUBB1, TNFSF13, SNAP25, HARBI1, HES2, EPHB3, NKD2, BTBD18, MARVELD3, METTL21C, TMEM184A, MEIG1, MAFA, GALP, ISLR2, IRX5, MYL3, MPP4, FAM110D, GPR20,
FRA10AC1, SERF1B, RFPL3, ASMT, CYP4F12, PARP10, NEUROG3, GMNC, SHD, S100A5, GNAZ, MMP20, SGK2, CPNE8-AS1, CXCL13, BNC1, DUSP9, STX11, SLC2A2, CYP2C8, TMPRSS6, TSPAN8, OR52E5, SPATA25, GPR37L1,
F5, GATA3, PNLIPRP1, GNGT2, IRAG2, LOC124900467, LOC124906010, SMIM43, H3C14, LY6L, CFAP141, WDR97, CABCOCO1, CLXN, CCDC198, EOLA1, CCN5, SMIM41, GATA6, RNF186, DLK1, CCR6, AMBP, IRF8, IRF5,
PCDHB13, ISG15, PCDHA6, TMEM229A, ATP13A4, NRN1, PLVAP, TMPRSS11B, TMPRSS11A, OR9H1, COL6A6, CD79A, ASIC3, GPR137, FGFBP2, SAA4, PGLYRP1, PGLYRP2, OVOL1, CFAP45, SH3TC2, HSPB6, TPTE, TLR5, HLA-DRA,
FOLR1, NEUROD1, TBC1D28, C11orf91, KRT222, CYP2A6, CDHR4, CAMK2B, SLC52A1, PLET1, ABTB1, SPATA3, CDH15, GABRR3, S100A14, ADGRA1, UBQLNL, SHOX, CHRFAM7A, DYTN, RPA4, FNDC1, FNDC9, RSAD2, SOWAHA,
RNF112, EDN1, GABRB1, APBB1IP, LMOD2, CER1, PGR, SERPINB8, KCNA7, MEIS1, HLA-DMB, CCDC78, ZNF835, PSMB6, GJC2, BTG4, GOLGA8N, DND1, DAW1, PENK, SCARF1, SLC22A24, KLK7, CHIT1, HLA-DOB,
ITGB7, RBM24, AMN, AMH, SCNN1B, GPR62, NPPA, LRRC31, NTNG2, PTCRA, PADI6, TGM5, SLITRK6, TGM4, PPEF1, FUT3, PXT1, SCN3B, ZNF737, TGM2, APOL6, TMEM86B, IFNE, GPNMB, PIK3R6,
PSORS1C1, ZNF774, IL37, DNAH8, PLGLB2, GPR179, TMEM88, ZNF396, ACKR1, STMND1, ADIRF, TCN1, AHSG, NUTM2G, H2AC8, KIFC2, GUCA1B, RPL24, CLN3, BAG1, RGS14, RPL28, OLFM1, RBCK1, CXorf38,
LYSMD1, SLC2A9, TRIM7, DAB2, LYPLA1, STUM, NDFIP1, ZBTB4, TFEB, LTA4H, FRMD6, LNP1, CYB5D2, HPD, GJB5, DUSP29, KHSRP, DDB2, POLB, RPL12, PRAM1, GNA15, PTMA, B3GAT2, DOK4,
ADCY3, INTS6, RPS27L, ADAMTS8, CATSPERG, STXBP5, PPP2R3C, TMLHE, NMU, AMER1, NUDT2, KRT8, TSPYL5, MEF2B, POLG, MCM8, EXTL2, H2BC5, SEC24B, ME3, RIOK3, SGK1, MSMO1, ATP5F1D, MSH5,
TFPI2, MTFP1, RUVBL2, HSP90AB1, ABHD6, EDIL3, BLOC1S6, KCNIP1, ARHGAP44, ARMC1, GRPEL2, MAN2A2, RPS6, COG7, TMEM254, ZNF217, SLC50A1, MTUS2, TAGLN2, TRIM52, PLS3, LRRC1, ADRA2C, FHOD1, NOL12

Decreased expression (125):
- KRT7 (keratin 7)
- PAK1 (p21 (RAC1) activated kinase 1)
- NUDT21 (nudix hydrolase 21)
- PRIMPOL (primase and DNA directed polymerase)
- RNFT1 (ring finger protein, transmembrane 1)
- CCDC28B (coiled-coil domain containing 28B)
- ZNF324B (zinc finger protein 324B)
- FAM53A (family with sequence similarity 53 member A)
- ASB14 (ankyrin repeat and SOCS box containing 14)
- ENDOD1 (endonuclease domain containing 1)
- HYKK (hydroxylysine kinase)
- UFC1 (ubiquitin-fold modifier conjugating enzyme 1)
- CEPT1 (choline/ethanolamine phosphotransferase 1)
- CATSPER2 (cation channel sperm associated 2)
- PEPD (peptidase D)
- TRUB2 (TruB pseudouridine synthase family member 2)
- CFAP300 (cilia and flagella associated protein 300)
- CFAP418 (cilia and flagella associated protein 418)
- TTC23L (tetratricopeptide repeat domain 23 like)
- MOG (myelin oligodendrocyte glycoprotein)
- CEP85 (centrosomal protein 85)
- NTSR1 (neurotensin receptor 1)
- LGALS1 (galectin 1)
- PLEKHA5 (pleckstrin homology domain containing A5)
- PDHX (pyruvate dehydrogenase complex component X)
- PLEKHD1 (pleckstrin homology and coiled-coil domain containing D1)
- SNRK (SNF related kinase)
- LIPG (lipase G, endothelial type)
- WASHC1 (WASH complex subunit 1)
- ABI3BP (ABI family member 3 binding protein)
- USP50 (ubiquitin specific peptidase 50)
- CPB2 (carboxypeptidase B2)
- PMP22 (peripheral myelin protein 22)
- TNFSF9 (TNF superfamily member 9)
- CA4 (carbonic anhydrase 4)
- SLC22A1 (solute carrier family 22 member 1)
- FLT3LG (fms related receptor tyrosine kinase 3 ligand)
- GAPDHS (glyceraldehyde-3-phosphate dehydrogenase, spermatogenic)
- LINC02798 (long independently transcribed non-coding RNA 2798)
- LTBP2 (latent transforming growth factor beta binding protein 2)
- TAS2R30 (taste 2 receptor member 30)
- CHRNG (cholinergic receptor nicotinic gamma subunit)
- ZBTB42 (zinc finger and BTB domain containing 42)
- NPSR1 (neuropeptide S receptor 1)
- CC2D2B (coiled-coil and C2 domain containing 2B)
- LEKR1 (leucine, glutamate and lysine rich 1)
- RAB3IL1 (RAB3A interacting protein like 1)
- LIF (LIF interleukin 6 family cytokine)
- ANKRD53 (ankyrin repeat domain 53)
- CLEC4A (C-type lectin domain family 4 member A)
- ANKRD65 (ankyrin repeat domain 65)
- POU3F4 (POU class 3 homeobox 4)
- POC1A (POC1 centriolar protein A)
- GBX1 (gastrulation brain homeobox 1)
- S100Z (S100 calcium binding protein Z)
- CLIC2 (CLIC family member 2)
- FBN1 (fibrillin 1)
- PALM3 (paralemmin 3)
- IFI27 (interferon alpha inducible protein 27)
- THOC7 (THO complex subunit 7)
- LIN7A (lin-7 cell polarity scaffold A)
- AMBRA1 (autophagy and beclin 1 regulator 1)
- RHBDF1 (rhomboid 5 homolog 1)
- TVP23C (trans-golgi network vesicle protein 23 homolog C)
- RBL1 (RB transcriptional corepressor like 1)
- CDK16 (cyclin dependent kinase 16)
- ATP6V1F (ATPase H+ transporting V1 subunit F)
- TBC1D1 (TBC1 domain family member 1)
- REC8 (REC8 meiotic cohesin complex component)
- ORAI3 (ORAI calcium release-activated calcium modulator 3)
- NRF1 (nuclear respiratory factor 1)
- KEAP1 (kelch like ECH associated protein 1)
- STAM2 (signal transducing adaptor molecule 2)
- YEATS4 (YEATS domain containing 4)
- SUV39H2 (SUV39H2 histone lysine methyltransferase)
- PNPLA5 (patatin like domain 5, triacylglycerol lipase)
- CHD1L (chromodomain helicase DNA binding protein 1 like)
- APP (amyloid beta precursor protein)
- NBPF15 (NBPF member 15)
- CPTP (ceramide-1-phosphate transfer protein)
- WNT3 (Wnt family member 3)
- BNIPL (BCL2 interacting protein like)
- ZEB1 (zinc finger E-box binding homeobox 1)
- RENBP (renin binding protein)
- TAF1C (TATA-box binding protein associated factor, RNA polymerase I subunit C)
- TMEM183A (transmembrane protein 183A)
- CBR4 (carbonyl reductase 4)
- FAM149A (family with sequence similarity 149 member A)
- NPR2 (natriuretic peptide receptor 2)
- DCDC1 (doublecortin domain containing 1)
- SNAPC1 (small nuclear RNA activating complex polypeptide 1)
- ECHDC2 (enoyl-CoA hydratase domain containing 2)
- ATG4C (autophagy related 4C cysteine peptidase)
- BUB1B (BUB1 mitotic checkpoint serine/threonine kinase B)
- STIM1 (stromal interaction molecule 1)
- STRIP2 (striatin interacting protein 2)
- ANK3 (ankyrin 3)
- GNA13 (G protein subunit alpha 13)
- ORMDL1 (ORMDL sphingolipid biosynthesis regulator 1)
- ADAM33 (ADAM metallopeptidase domain 33)
- EID2B (EP300 interacting inhibitor of differentiation 2B)
- LURAP1 (leucine rich adaptor protein 1)
- GPX7 (glutathione peroxidase 7)
- TMEM177 (transmembrane protein 177)
- STRADA (STE20 related adaptor alpha)
- FSIP1 (fibrous sheath interacting protein 1)
- MAML2 (mastermind like transcriptional coactivator 2)
- IFT27 (intraflagellar transport 27)
- GAB1 (GRB2 associated binding protein 1)
- PLA2R1 (phospholipase A2 receptor 1)
- PSMD5 (proteasome 26S subunit, non-ATPase 5)
- RBM42 (RNA binding motif protein 42)
- TEN1 (TEN1 subunit of CST complex)
- MEAK7 (MTOR associated protein MEAK7)
- SDE2 (spliceosome associated SDE2)
- HSPA9 (heat shock protein family A (Hsp70) member 9)
- SNX24 (sorting nexin 24)
- ALDH4A1 (aldehyde dehydrogenase 4 family member A1)
- POM121C (POM121 transmembrane nucleoporin C)
- TGFBRAP1 (transforming growth factor beta receptor associated protein 1)
- ASCC1 (activating signal cointegrator 1 complex subunit 1)
- CHRNA3 (cholinergic receptor nicotinic alpha 3 subunit)
- LRTM1 (leucine rich repeat transmembrane protein 1)
- PROSER2 (proline and serine rich 2)
- NLGN1 (neuroligin 1)
